Organism: Homo sapiens
Source: Enrichr library L1000 Kinase and GPCR Perturbations
Set type: genes differentially expressed after knockdown, knockout, mutation or overexpression of the named gene
Resource: https://clue.io/

Up-regulated or higher (300):
ABCD1 ACAP2 ACOT11 ACOX1 AGGF1 AKAP5 AKT2 ALOXE3 ASCL3 ATG4B ATP2A1 ATP7A AVPR1B BAIAP2L2 BMP8A BRF1 BTN2A3P BTNL2 C14orf93 C19orf73 C3orf36 CACNB1 CAPN11 CASS4 CCDC186
CCDC30 CCHCR1 CCKAR CCR3 CDK13 CEACAM3 CEACAM4 CFAP46 CHRNE CLN8 CNR2 COQ8A CPT2 CRELD1 CRIP1 CRYAA CRYBA4 CRYBG2 CSNK1E CTIF CYP3A43 DCLK2 DNAAF8 DNAH2 DNAH6
DNM2 DOCK5 DRC11 DRD2 DTNB EDA EDEM1 EFCAB6 EFCC1 EFR3B ELP6 EPM2A ERCC4 ERN1 ETV3 EYA3 FAM106A FBXO41 FCGR1A FCN2 FGF16 FLJ13224 FLJ20712 GCNT4 GJA9
GOLGA2P5 GP6 GPR157 GPR21 GPR3 GPR45 GPX5 GRIK3 GRM8 GUCY1A2 H2AC4 H3C12 H4C1 H4C2 H4C4 HDAC6 HES1 HHLA1 HINFP HLA-DRB6 HNF4A HOOK2 HS3ST3B1 HTR1A ICOSLG
IDS IFNA21 IFT27 IGHG1 IKBKE IL1A IL1RN IL21 INSL6 INTS3 KANSL3 KATNIP KHDRBS2 KIAA1654 KMT2D KRT19P2 KRT38 KRTAP5-9 LATS1 LCT LDB3 LINC00474 LINC01558 LIPE LOC100507164
LOC282997 LOC647070 LPAL2 LPCAT3 LRRN2 MARK2 MAU2 MC1R MC2R MC5R MCF2 MCM3AP MCPH1 MECP2 MED25 MED9 MIR600HG MOB1A MOGAT2 MON1B MSRA MTCL2 MTM1 MTMR1 MTMR10
MTMR8 MTNR1A MTNR1B MYBPH MYCNOS MYH1 MYO7B MYOZ3 NENF NEU3 NFATC2IP NFATC4 NOX3 NPAP1 NPVF NPY6RP NR5A1 NRL NT5C2 NUDT7 OR1A1 OR3A2 OR3A3 OR52A1 OR7C1
OR7C2 P2RX2 PAFAH2 PARD6A PARD6B PAX1 PBXIP1 PCDHA9 PCDHGA1 PCYT1A PFKFB2 PHKG2 PI4KB PIGL PLA2G2E PLLP PMFBP1 PMS2P4 POLD4 PRAMEF10 PSKH1 PSORS1C1 PTPN9 PTPRJ PXDN
QPCTL QRSL1 RAP1GAP RASAL1 RAVER2 RBMY2FP RBPJL RECQL5 RFX3 RHO RNF122 RNF34 RNF40 RNF41 RPL10 RPS14 RPS28 RRH SBF1 SCAND2P SCN10A SEMA7A SH2D3C SIKE1 SIRPB1
SIRT5 SLC35E1 SLC4A5 SLC66A3 SLC6A2 SLC7A4 SMAD5-AS1 SMCP SMPD2 SNTA1 SOCS1 SP4 SPATA6L SPG7 SPRING1 SRCAP ST3GAL2 ST7L STRN TAAR5 TACR1 TAFAZZIN TAPT1 TAS2R1 TAS2R14
TBC1D1 TBC1D29P TBX19 TBX5 TCEAL1 TCEAL4 TCL6 THRA THRB TIMM50 TMEM121 TMEM212 TNNI3K TRAPPC6A TREM1 TSPY1 TSSC4 TSSK2 TTC12 TTTY2 UBQLN3 ULBP1 USP29 VRK3 WNT7A
WRNIP1 XIAP XRCC1 YIF1B YWHAH-AS1 ZC2HC1C ZER1 ZKSCAN8 ZNF154 ZNF205-AS1 ZNF235 ZNF3 ZNF345 ZNF362 ZNF391 ZNF460 ZNF471 ZNF500 ZNF550 ZNF668 ZNF688 ZNF701 ZNF75D ZNF821 ZSWIM1

Down-regulated or lower (300):
KANSL2 CLTA SLC12A4 SNRNP27 TRPM8 CCDC22 RBM26 EXOG STX12 DDX47 MAX ZC3H13 MSX2 RRP15 PPIAL4A ABCB8 PTEN C14ORF56 TMCO1 RNPEPL1 KRT8P12 FH IL11RA RNMT CHTOP
NAA35 SLTM DTL EIF2B1 GTF3C3 CHRNA6 NCAPH2 GPN3 ESPN GALK2 HCFC2 ZFHX2 BNIP3 TOE1 USP22 TRA2B SIRT6 DNAJB12 UCP3 AVPR1A SHISAL1 USE1 NPR2 FUT5 SQSTM1
MOS TCF12 NOL12 ZNF143 ADRB2 RAB3D TYMS OBP2A CACYBP GNB1L TARDBP HOXA6 ARHGAP10 BST1 STK3 HERC1 CLASP2 SSTR1 AGRP ARL15 COL13A1 KIF18A TTC38 NDST4 SPC25
CDKL5 FBXL18 WRN P2RX3 KSR1 SSTR5 FBXO5 ITPK1 MLH3 ABCG4 NCR1 HERC4 CCDC134 ARHGEF17 BLVRA ZNF207 SRRM1 PPP1R12A CNTNAP2 ZNF35 TNFSF9 PITX3 INPP5J PCDHA5 PVR
SURF2 COL4A1 POLR3G PLSCR3 RIN3 ANKS1A HOXA11 ATP1A3 FGF6 TFCP2 SCTR LRIT1 MTIF2 NPAS1 PDE11A LRRFIP2 ZNF771 ATP6V0C SP2 POLR2L TNPO3 IGH YY2 PLEKHH3 KCNC4
ERAL1 ZNF609 CHAF1B CABP2 MCM9 PARVB INPPL1 ATG14 ZNF335 ADRA1D ANXA2P3 NLRP1 TAGLN ARR3 PCDHB12 ZC3H15 RBM25 LARP1 CTRB2 ALX3 HNRNPH3 GTF2A2 PSMC3IP HMGB1 TONSL
ASMT SKA1 DCLK1 NCAPG CDC25C PDCD2 SULT4A1 MAP3K13 STX11 ERCC6L DPYSL4 IL12RB1 GRM7 BLTP3B ZZEF1 CLPX CMA1 EIF5B AURKA SAMD4A NKX2-5 ME2 RORA HLA-DOA EIF5A2
LFNG CDK1 CREBBP RMND5B HNRNPC TRPM3 MMP26 MPHOSPH10 HARS2 CHRD RPL23AP53 BRIX1 CDK16 KLHL18 ZMYM4 UTP6 FN3K TOP3A MCAM NRF1 RAI1 ANKRD1 KIF23 PRDM12 NEUROG1
ZDHHC14 SLC5A7 GTSE1 DDAH1 MINAR1 CLIC4 IP6K1 SERBP1 RPS6 HSP90AA1 CCN1 EIF4G2 PUM1 RHEB THOC5 SCLY IFNAR2 SNX4 PSMC1 ST8SIA2 NOL9 RAD51 ADAM19 NAGA NIN
CCDC28B GOSR1 AKAP13 PBRM1 FAF2 SPAG5 ZNF174 ABCC8 CLDN9 PLP2 NEU2 VAC14 LOC100131532 CCL17 SRSF1 IGLV6-57 TRIM33 IGHA1 MYO5A DIO3 LARP4 DYRK1A GFRA3 MGAT5 PSMG1
GABPB1 ERC2 COTL1 ZBP1 HAND2 RAE1 AFG2B AHNAK KRT32 CENPO NRP2 RXFP3 SART1 PRKAR1B CSNK1A1 OTUD7B CLN6 DHX30 KHDRBS1 C5orf22 IQSEC2 CNOT9 COL4A2 GEMIN2 SFSWAP
SDF2 NUSAP1 PSMG2 KANK3 BRD8 PGAP3 CHST11 HEATR3 LRAT CACNA1G GPKOW RBM19 SRRT AUNIP CD44 ARHGAP11A GLRA1 BECN1 USH2A TEFM PUF60 MYEF2 HNRNPU HSPB1 DROSHA

Gene list: NEK7 knockdown 96h HA1E
